Organism: Rattus norvegicus
Source: Enrichr library DrugMatrix
Set type: genes differentially expressed in rat or human cells and tissues after a compound
Resource: https://ntp.niehs.nih.gov/drugmatrix/

Up-regulated or higher (371):
Psma4 Timm23 Calm2 Akr1c14 Zfx Nipsnap3a Wbp1l Cycs Spp2 Sod2 Acly Ndfip1 Nme3 Akr7a3 Dnajc3 Cisd1 Myd88 C1qa Mrpl9 Rcbtb2 Atp5f1d Grhpr Cmpk1 RT1-Da Tmem50a
Map2k5 Lamtor2 Gjb1 Acta2 Ndufv2 Gckr Mpp1 Mtch2 Uqcc2 Wbp2 Chchd3 Atp5mf Slc22a7 Orm1 Hspa8 Ctsh Zfp36l1 Gch1 Serpina3c Csde1 Dio1 Prkd3 Pnrc1 Acsl5 Rnf5
Cela1 Hp Rnasek Mpst Ypel3 Mrnip Tspan12 Dpys Trap1 Dusp11 Upb1 Mrpl14 Atp6v1f Prcp Aox1 Xirp1 Tmed9 Nit2 Echs1 Gadd45gip1 Grpel1 Mbl1 Pemt Ppm1a Ndufa3
Marchf6 Rnls Rpl18 Mcee Dcxr Atp5pb Nt5e Ltap1 Msl2 Hsd3b7 Tmt1a Atp5po Mrpl53 Insig2 Rpl10a Igfbp3 Arg1 Kynu Pbld1 Rnf139 Bzw1 Qki P4hb Rps20 Fabp7
Plekhf1 Otc Ethe1 Ddx6 Wdr11 Ephx1 Gnmt Eef2 Suclg1 Tmem176a Hsbp1 Atp6v0b Atp5f1c Ndufb5 Mtarc2 Trir Adipor2 Snrpel1 Fads1 Adtrp Cavin3 Cib2 Stard10 Cert1 Fgb
Cops9 Slc22a1 Mpc1 Slc37a4 Fam162a Vps29 Rnaset2 Timm8a1 Rmdn3 Cd74 Psmb9 Asgr1 Uox Sub1 Cfl1 Azgp1 Cth Acaa2 Sec11a Fcgrt Pxmp2 Fuca1 Rab29 Psma5 Rdh16
Isca2 Proc Anapc5 Gemin6 Psma2 Baat Tram1 Ak3 Samm50 Gpr21 Sult1b1 Klf9 Fbp1 Hmgn1 Cxxc5 Cyp2c11 Hmgcs1 Cd302 St3gal6 Gbe1 Ang Hsd17b6 Emc3 Csrp1 Ppp1ca
Cebpa HSD3B Abcb11 Crem Dctpp1 Timm13 Psmb3 F5 Gamt Rpp25l Sult1e1 Nme2 Cyp3a18 Bckdhb Ndufb8 Ncl-ps1 Ptgr1 Bsg RGD1565157 Ssr3 Clec4f Slc7a9 Lamp2 Usp7 Hsd17b2
Apoc1 Pdia3 Adra2b Creg1 Cyp2c22 Fkbp11 Rpl32 Psmb2 Slc10a1 Atp5mc1 Mdh2 Tarbp2 Rps10 Smim7 Psma6 Ndufa5 Ugt2b15 Dnaja2 Cdc42 Naxe Srsf5 Tpt1 Psma1 Slc38a3 Sod1
Nherf1 Cstb Plau Pigr Psme4 Use1 S100b Nr0b2 Hacd2 Smim14 Enpep Mgst1 Cisd3 Icam1 Slc2a2 Rbm25l1 Kdelr2 Rnf10 Lrp11 Maf Ndufs7 Vtn RGD1565889 Nfib Gk
Acp2 Jtb Rarres2 Pgrmc1 Gck Cd14 Swi5 Tfam Pts Uqcrh Apoa1 Ndufa10l1 Manf Washc3 Prdx2 LOC100910973 Slc40a1 Hao2 Ccdc47 Ndufb11 Nedd8 Rab8b Prdx4 Socs2 Pdk1
Fah Comt Abcc2 Pdia4 Atosa LOC120101643 Mtss1 Fh Ebpl Acadl Rdh11 Auh Rps17 Stradb Fkbp1a Gdi2 Id2 Nudt21 Il6st Plac8 Lcat Etf1 Dhtkd1 Rida Fads2
Rpl10 Osbpl9 Serpina10 LOC679725 SULT1C1 Psme1 Dmgdh Rpp14 Mrpl32 Babam2 Exosc4 Pth2r Acaa1b Alad Mxd4 Ppp2r1b C5h1orf210 Erp29 Gclm Ei24 Selenow Gsta2 Rraga Reep6 Lipc
Mrpl16 Tmbim6 Cideb Vdac3 Id3 Bola1 Fth1 Ccl6 Rab11a Mrpl43 Ca5a Pebp1 Stt3b Mgmt C9 LOC685548 Gstm1 Tusc3 Ndufb10 Dusp3 Eif2s2 Psme2 Lamp1 Pdpk1 Mrps11
Nr1i2 Psmb7 Plg Slc25a3 Enpp2 Thada Rps11 Ivd Plpp3 Klkb1 Cd3d Ldhal1 Hand1 C1qb Xylb Slc16a1 Fabp1 Desi2 RGD1561181 Decr1 Macroh2a1

Down-regulated or lower (229):
Aadac, Aadat, Abcc6, Abtb2, Acox2, Acsl4, Acsm2, Acss2, Acy1, Adh1c, Adhfe1, Adora3, Ahcy, Akr1d1, Alb, Alcam, Aldh3a2, Aldh6a1, Ammecr1l, Anpep, Ap2m1, Apoa5, Apoe, Aqp5, Arhgef28,
Asic3, Tat, Atp13a1, Banf1, Btf3, C18h18orf32, C1qc, C2, C3, C4bpa, C4bpb, C5l1, Ca3, Capn15, Ccz1, Cdo1, Chst10, Clpx, Cmbl, Cope, Cops4, Cpb2, Crb3, Ctsf, Cxcl12,
Cyb5a, Cyp1a2, Cyp2c6, Cyp2e1, Cyp2f4, Cyp7a1, Dapk1, Degs1, Dgat2, Dhrs1, Dnpep, Dpyd, Dus1l, Dusp2, Dync1i2, Echdc2, Eci3, Eif4g2, Eif5, Emc6, Ephx2, Etnk1, Faap24, Fahd2a, Fasn,
Fbxw5, Fetub, Fst, Ftcd, G3bp2, G6pc1, Gars1, Gc, Gclc, Ghdc, Glod5, Glul, Glyatl2, Gnb1, Gsta3, Gstt3, Gucy1b2, Haao, Hadh, Herpud1, Hmga2, Hnrnpm, Hpn, Hrg, Ibsp,
Immt, Inhbe, Itih3, Itih4, Kcna2, Kmt2b, Kti12, Lage3, Ldha, LOC120102456, Lrp1, Lyplal1, Mag, Mal2, Marveld1, Med1, Mgat3, Mmp2, Mrps5, Msmo1, Mst1, Napa, Nlgn2, Nop9, Nptxr,
Nr1h4, Nrbp2, Nrep, Nsdhl, Pabir1, Pah, Papss1, Park7, Pcbp1, Pcca, Pck1, Pcsk7, Pecr, Perp, Pgap6, Pgk1, Phb2, Pitpnb, Pklr, Plbd2, Pmpca, Pmvk, Pon1, Pon2, Popdc2,
Ppp1r3c, Ppp4r3a, Prelid1, Prodh2, Prph, Prps1, Ptpn11, Pyroxd2, Rab5if, Rad23b, Rbm10, Rbp1, Retsat, Rnps1, Rpl12, Rpl39, Rpl6, Rps15, Rps6, Rps8, Rrp7a, Sar1b, Sars1, Sc5d, Scarb1,
Scn4a, Sdhd, Selenbp1, Selenof, Selenoh, Selenop, Serpina3n, Serpind1, Sert1, Sf3b2, Shfl, Shmt2, Slc22a18, Slc25a25, Slco2b1, Slpi, Smad5, Snw1, Sparc, Sptbn1, Srd5a1, Stat3, Stmp1, Sult1a1, Sumo3,
Sypl1, Tacr1, Taldo1, Tars1, Tcp1, Tgm2, Tln2, Tmem205, Tollip, Tprg1l, Tsc22d1, Tsen34, Tsku, Tst, Tuba1b, Tubb4b, Txn1, Uba2, Ubl3, Ugdh, Uqcrc2, Urah, Uso1, Vkorc1, Vps51,
Vrk3, Zfand6, Zfhx4, Zfp354a

Set: Catechol-40 mg/kg in Saline-Rat-Liver-1d
